Flucloxacillin
Homo sapiens, Enrichr library LINCS L1000 Chem Pert Consensus Sigs

Set type: genes differentially expressed after treatment with a drug or compound
Resource: https://maayanlab.cloud/sigcom-lincs/#/Download

Up-regulated or higher (244):
ITGA6 CXCL13 PLEKHF2 ADCY7 FERMT2 RND3 SELENOT HBD FUCA1 ZEB2 STUB1 CCL8 LAPTM4B CLEC10A CLDN1 MAPK1 CAVIN2 HS2ST1 SECTM1 PTGER4 GDE1 OSTM1 ALDH1A2 SFRP1 TNFRSF11B
DHRS2 ITIH2 PTPRG ASPH TEX10 KRT15 HOXB2 ASPM NTS MNDA EDNRB RPS6KA3 FOLR1 PDZRN3 CCNB1 IGFBP2 CRYAB COBL GBP1 MAGEA1 LEF1 TGFBR3 TNFRSF12A SMS OSBPL11
HHEX TNFRSF21 ITIH5 SPR AZGP1 NAB1 PHACTR2 LGALS2 SCGB2A2 IL32 IL6ST CKS2 RPIA ADAM10 ANGPT1 APOA1 ARL6IP5 S100A10 MAPK6 HIGD1A ATP8B4 FYB1 ASGR1 SCGB1D2 PRF1
CTSC SEZ6L2 WNT5A SYNGR3 ATP6V1D KIF5B BLVRB COL4A5 ACP5 CYP4B1 AP1S2 UGCG PHLDA1 BIRC3 BEX1 GALC PLK2 IRF8 PAK1 RRAS2 IKZF1 DLX2 NELL2 CHI3L2 TM2D1
MYBL1 SERPIND1 PDZK1IP1 NEU1 NFE2 AIM2 MRPS16 HACD3 ALAS2 GPC3 CNPY3 IGF2BP3 GRIA2 NRIP3 PSMB4 LAMC1 S100A4 LMO4 TGFBR2 ANPEP RRS1 DNAJA3 NEFH NFKBIB TSC22D2
MICB DYNLRB1 PTGER3 IDO1 HMG20B SST APOA2 BIRC5 PRAME HSPB8 EFNB3 GABRE GPR171 MAGEA3 APOB MS4A1 KRT23 CORO1C SPTSSA LTF AMOTL2 APOBEC3B FCER1A TCL1A BDNF
PDGFC PRKCB KLRB1 TFRC SERPINA1 RNF167 CDC42 UGT2B28 TFPI CD59 POLR3K DOCK10 ACTC1 VTCN1 GLIPR1 ITK ZNF106 CPS1 TMEM126B GALNT12 CD48 LGALS3 FGF13 PPBP IL2RB
MAGEA6 NPY1R BAZ1A ACE2 DHX29 GTPBP8 SCUBE2 SLC25A11 MAMLD1 COL6A3 RBP4 P3H2 EIF5 SGK1 C4BPB ALG8 HSPH1 FCN1 S100B RTN2 CD86 HACD1 CCL2 S100A6 SMC1A
LRP2 UQCR11 NEK7 CLU UBL5 SNX10 TNC SCAND1 NDUFAB1 MAP2K4 SELENBP1 AHSG TMEM158 RAD23B CD36 IMP3 STOM CYBRD1 TIMM8B GZMB CPA3 MAGEA12 FOSB CAP2 NPTX1
DIO1 TF STAM DNAJC6 ACSL4 DCBLD2 UXS1 CHST2 CD27 SORD RAI2 LPAR6 ADA PEA15 POLE2 SELENOP UCP2 SDC2 HBZ

Down-regulated or lower (249):
ABCC3, ABCG1, ABHD4, ABLIM1, ACAT2, ACD, ACP6, ACTA2, ADGRF5, AEBP1, AGR2, ALPK3, AMPD3, ANGPT2, ANO1, AREG, ASCL1, ASPN, AUTS2, AZU1, BCAT1, BGN, BHLHE41, BRINP3, C1R,
CA12, CAST, CCN2, CD163, CD34, CD93, CDC20, CDK5RAP3, CEACAM5, CEACAM6, CEACAM7, CEBPB, CEBPD, CHI3L1, CHST15, CLDN5, CLEC11A, COL10A1, COL8A2, COMP, COX7A1, CPT1A, CRIP1, CSTA, CTSK,
CXCL14, CYP2J2, DACH1, DACT1, DDIT4, DDX42, DFFA, DGLUCY, DHCR7, DKK3, DLD, DNAJB1, DNAJB6, DNAJC12, DOCK9, DPYSL3, DSP, EEF1D, EFNB2, EIF1AY, EPHB3, EPHX1, FADS1, FADS2, FASN,
FERMT1, FGFBP1, FGFR1, FOXJ3, FOXN3, FSCN1, FXR1, G0S2, GALNT6, GBE1, GNA15, GOLIM4, GOLPH3, GPX2, GRAMD2B, GREM1, GRK2, GRK5, HIP1, HOPX, HOXC6, HSPA1A, ICA1, IFNGR1, IGFBP6,
IMPDH2, INAVA, INHBA, INSIG1, INSR, IRS2, ISLR, ISYNA1, JAG1, KCNN2, KDELR3, KDM5D, KIAA0930, KLF2, KLF5, KLF9, KLHL24, LAD1, LAIR1, LAMB3, LAMC2, LAMP5, LAPTM5, LIMCH1, LRRC32,
LTA4H, LTBP2, MARCKSL1, METRN, MGP, MLC1, MN1, MOXD1, MSX1, MT1X, MTMR11, MTUS1, MUC4, MUC5B, MYB, MYH11, MYO1D, MYO6, NBEAL2, NBL1, NDRG1, NDUFA5, NOL3, NOTCH3, NR1D2,
NRIP1, NUAK1, NUDT2, OLFML2B, PABPC4, PAEP, PAN2, PDGFRA, PDGFRL, PDPN, PDZD2, PER1, PHKA1, PLAT, PLEKHM1, PLN, PNMA2, PODXL, POMZP3, PRR7, PRTN3, PSMF1, PTGIS, PTPRE, PTPRK,
RAB25, RABGAP1L, RFC2, RGCC, RHOB, RPS4Y1, RPS6KA2, RRAGD, RRP12, S100A2, S100A8, SCG5, SCNN1A, SEC63, SEL1L3, SEMA3C, SERPINB5, SFRP4, SH2B2, SH3TC1, SHB, SIK1, SIX1, SLC12A2, SLC12A7,
SLC26A2, SLC75A1, SLC7A11, SLC7A5, SLC7A7, SNX7, SOBP, SORBS3, SPATA20, SPRY1, SQLE, SRD5A1, SRPX2, STAR, STT3A, STXBP2, SULF1, SYT1, TACC2, TAGLN, TCIM, TCN1, TGFA, TGFB1, THBS2,
THEMIS2, TIMM9, TIMP3, TMEM204, TMEM45A, TNS3, TPBG, TPM2, TREM1, TSC2, TSC22D3, TSPAN12, TSPAN8, TWIST1, UCHL1, UNC13B, VAT1, ZBTB38, ZCCHC14, ZDHHC6, ZMIZ1, ZNF331, ZNF395, ZW10
